# ADAM33

Organism: Homo sapiens
Source: CM4AI KOLF21J CRISPRi Gene Perturbation Atlas, Harmonizome

Up-regulated genes (249):
ABCA9, ACKR2, ADAMTSL5, ADRA1A, AHSG, ALDH1A1, ALDOB, ALPK1, AMMECR1L, ANGPTL6, ANGPTL7, ANKRD2, ARAF, ARHGAP15, B3GNT7, BAHCC1, BCAP31, BCL2L15, BLOC1S3, C11orf16, C2CD3, C2orf78, C5AR2, CABS1, CACNG1,
CALY, CCDC121, CCDC198, CCNP, CCR3, CCSER2, CCT8, CD1D, CD300LF, CD55, CD8B, CDC20B, CEBPA, CFI, CHADL, CIST1, CLCA2, CLEC5A, CLEC9A, CREB3L3, CSF1, CSMD2, CTAGE1, CTAGE15, CTAGE9,
CTRC, CYP21A2, CYP3A4, DDX43, DEPDC1, DMP1, DNAAF19, DNAAF6, EGFLAM, EIF3L, ELL3, ELP4, EXPH5, F7, FADS6, FAM222A, FAM86B2, GABRA4, GBX1, GCOM1, GFAP, GFRA3, GLB1L, GLYATL1B, GNAT2,
GP1BB, GPR6, GPR82, GPR83, GSDMC, GSG1, GSTM5, GTSF1, GVQW3, H2BC21, H4C7, HES3, HES6, HIPK4, HLA-DOB, HNF1B, HOGA1, HSF2BP, IFITM2, IGFL3, IGSF23, IL1A, IL21R, IQCJ, IQCN,
ITGB7, ITIH5, ITPRID1, ITPRID2, KCNE1, KCNJ1, KCNN4, KCTD4, KIF2B, KISS1R, KLC4, KLF17, KLLN, KLRF1, KMO, KREMEN2, KRT222, KRT8, LAIR1, LCP1, LOC107986837, LOC114841035, LRRC3, LRRC32, LYPD5,
LYSMD2, LYST, MAD2L1BP, MAP1LC3C, MEGF8, MGARP, MKI67, MRLN, MSX1, MTTP, MYMK, MYOZ2, NAT2, NEU1, NLRP3, NLRP6, NOD2, NPAS4, NPSR1, NR1H4, NR1I3, NTN5, NUP155, NUTM2G, NXNL1,
OAZ3, OR13A1, OR4D9, OR51I2, OR52A5, OTC, P2RY6, PAPOLB, PARP10, PCDHGA9, PEX7, PFN1, PGC, PI15, PIM3, PLCB2, PODNL1, POTEJ, PPBP, PSTPIP1, PTGS1, PTK6, PTPN18, PTPRH, RAD9B,
RBM15, RGL3, RHCG, RHOV, RSPH10B, RSPH6A, RUNX3, SCRT2, SEL1L2, SELL, SERPINB2, SH2D1B, SHISA7, SLC10A6, SLC11A1, SLC15A2, SLC22A14, SLC22A16, SLC4A1, SLC5A2, SLC6A12, SLC7A9, SNRPA, SPACA3, SPINT1,
SPMIP7, SPTBN5, STEAP4, STK10, STRADA, SYPL2, TACR2, TACR3, TAF7L, TAS2R46, TCAF2, TCAP, TCP11, TDO2, TEKT5, TEX35, TJP3, TLDC2, TMA7B, TMC2, TMEM238L, TMPRSS11D, TNFAIP8, TNFRSF18, TRAM1L1,
TRIM10, TRIM31, TRIM55, TRIM72, TRPA1, TRPC7, TRPS1, TSPAN1, UBA1, UBXN10, UGT2B17, ULK4, UMOD, UPF1, UPK3B, UPK3BL2, UPP2, VAT1, WIPF2, WNT16, ZBTB41, ZC3H14, ZNF365, ZSCAN26
